PIK3CG knockdown 96h HEPG2
Homo sapiens, Enrichr library L1000 Kinase and GPCR Perturbations

Set type: genes differentially expressed after knockdown, knockout, mutation or overexpression of the named gene
Resource: https://clue.io/

Up-regulated or higher (300):
ABCB11, ABCC8, ACOXL, ACTG1, ADAMTSL4, ADCY10, ADRA1B, ADRB2, AGGF1, AGXT, ALG13, ALOX12P2, AMELX, ANKMY1, ANKRD36BP2, ANKS1B, APOC3, AQP7, ASIC3, ASMTL-AS1, ATP8B4, ATXN8OS, BAAT, BANF1, BCOR,
BECN1, BIRC7, C11orf21, C2orf72, C8B, CA5A, CA6, CA7, CADM4, CALCA, CATR1, CCDC30, CCR8, CD84, CDH20, CDON, CFAP46, CFHR2, CFHR5, CHP2, CIB2, CMAS, CMKLR2, CNR1, CPN2,
CRISP2, CRX, CSPG5, CYLC1, CYP11A1, CYP2A7P1, CYP3A43, DENND6B, DFFB, DGCR11, DHX34, DIAPH2, DIAPH3, DIPK2B, DMAC2L, DRD5, DUSP21, DUT, E2F4, EED, EIF1, ELAC1, EPB41L5, EPM2A, ERCC8,
ESR1, EWSR1, F11, FADS2, FAM224A, FARP2, FBXO4, FBXO41, FCGR2C, FETUB, FGF23, FLJ21369, FLT4, FMO5, FOXD3, FOXN3-AS2, FOXO4, FTH1P5, FUS, GAL3ST4, GAPDHS, GATA2, GBX1, GCKR, GCNT4,
GEMIN8, GJA3, GNB1, GP5, GPR132, GPR157, GRK4, GRM6, H2AC15, HAUS5, HAUS6, HBB, HCFC1, HDAC3, HES2, HGS, HLA-C, HNRNPUL1, HOXB6, HSF2, HSPA4, HUWE1, IFNA10, IFNA17, IGH,
IL12RB1, INHBE, INPP5A, INTS11, IPO8, KBTBD4, KCNJ5, KEAP1, KHNYN, KIAA0753, KLHL21, KLHL29, KNL1, LAMB4, LARGE1, LBX1, LCP2, LGALS4, LHCGR, LLGL2, LOC100127886, LOC100131298, LOC57399, LOC647070, LOC92249,
LPAL2, LRP3, LYZL6, MAGEB3, MAGEB4, MAP3K13, MAP7D3, MAT1A, MAU2, MCF2, MCF2L2, MGAT3, MRPL4, MRPL41, MS4A5, MTF2, MTOR, MYCT1, MYH13, MZF1, N4BP2L2-IT2, NACA2, NCBP1, NECAB2, NEU3,
NISCH, NOP56, NPLOC4, NPRL3, NPY4R, NR2E1, NR6A1, OBSL1, ODAD2, OLFM1, OR7A5, OR7C1, P2RY1, PAK4, PCDH11Y, PDPK1, PDPR, PDX1, PFKFB4, PKLR, PKN2, PLEKHA2, POM121L2, PPEF2, PPP1R12B,
PRDM1, PROX1, PRR11, PRR34, PSKH1, PSMD4, PTEN, PTPRJ, PTTG2, PTTG3P, PWAR5, RAB26, RAD51D, RAI1, RARS2, RASGRF1, RASL11B, RBM26, RFX3, RFXAP, RHBDL1, RING1, RNF32, RNF6, RO60,
RPL10, RPRM, RPS29, RPS3A, SARDH, SCN2B, SELE, SEPTIN9, SERPIND1, SIK2, SIM1, SIRT5, SIRT6, SLC25A22, SLC25A30, SLC38A3, SLC9A3, SMAD5, SNHG20, SNORA21, SNTB1, SNX17, SPATA1, SPATA31C2, SPATA6,
SRGAP3, SRSF11, SSTR4, SSX2IP, STAMBPL1, STRN4, SUMO3, TAF5L, TAS2R14, TBCD, TBR1, TCP10L, TECTA, TESPA1, TFR2, THAP9, TK1, TLE1, TLL1, TMEM8B, TMSB4Y, TOMM70, TRAP1, TRIM48, TRIT1,
TRMT9B, TSEN34, UCHL5, USP24, WNT2B, WSCD1, XCR1, XIAP, XYLB, ZBTB39, ZBTB40, ZBTB7C, ZC3H7B, ZIM2, ZKSCAN1, ZMYM6, ZNF136, ZNF480, ZNF512B, ZNF518A, ZNF551, ZNF696, ZNF768, ZNF780B, ZNF839

Down-regulated or lower (300):
ABCF3, ABI2, ABRAXAS2, ACAA2, ACADS, ACAP2, ACKR2, ADAM20, ADAP1, ADGRD2, AFF3, AGTPBP1, AHCYL1, AKAP4, ALG3, ALG5, ANKFY1, ANKLE2, ANXA13, ANXA2P1, AOC2, AOPEP, APBB1, AQP6, ARL8B,
ARMCX5, ASB6, ASH1L, ASIC4, ASPA, ATOSB, ATP6V0B, ATP6V0D1, ATP6V1F, ATP9A, BAZ1A, BCAP29, BCL10, BRAF, BRMS1, C11ORF48, C22orf31, C8ORF60, CACNG5, CAPN1, CCDC9, CCSER2, CDC123, CDC42EP2, CDCP1,
CDKN2A, CEMIP2, CEP76, CGREF1, CHD9, CHMP2B, CHRNB1, CHST3, CINP, CLCN1, CLDN18, COL17A1, CPNE6, CRMP1, CRTAP, CT62, CXCL2, CXCL5, CYTH1, DCAF10, DEDD, DIXDC1, DNAAF8, DNAJB12, DNM1,
DNTTIP2, DOCK5, DRD4, DST, DUX1, DYNC1LI1, EDEM2, EEIG1, EFCAB11, EMC3, EPX, ERP44, EXO1, EYA4, F2RL2, FA2H, FAM163A, FAM182A, FGD6, FOSL1, FOSL2, FOXL1, FXYD5, GABARAPL2, GABRG3,
GALNT6, GCC1, GOLGA7, GOSR2, GPR107, GPR25, GPR35, GRB10, GRM1, GSDMD, H1-6, H2BC4, H2BC5, HIC1, HMGXB3, HOXC5, HSD17B14, HSPB8, HTR7P1, HYAL2, IGF1, IHH, ILK, INPP1, INSR,
IPPK, IQGAP1, ITPR3, JPT2, KCNA2, KDELR3, KIF18A, KIFC3, KIN, KLF17P1, KLF5, KLHL1, KLHL20, KRT19P2, KRT38, KRT8, KSR1, LARP4B, LBH, LCAT, LFNG, LOC100506571, LPAR1, LRRC3, LRRC8E,
MAP3K12, MAPK13, MAPKAPK2, ME1, MED14, MED8, MEF2D, MEGF9, MEPE, MINDY1, MINDY2, MKLN1, MKRN7P, MLYCD, MNMIP1, MOBP, MPPED1, MRPL40, MRPS18A, MRPS31, MVP, NCOA4, NCS1, NDEL1, NENF,
NLRP1, NMB, NMRK2, NOL6, NOX5, NPC1, NUBPL, NUMB, OLFML2B, OR1G1, OR5I1, OR7E36P, PADI3, PAK6, PAOX, PCDH1, PDLIM7, PGLYRP1, PGPEP1, PICALM, PIN1P1, PLA2G3, PLD2, PLEK2, PLEKHB2,
PLSCR3, POMT2, POU6F1, PPARG, PRORP, PSMB6, PSMC2, PSMD11, PTGIR, PTK6, PTPN12, PTPN21, PTPRS, PVR, PYGO1, RALGAPB, RBBP8, RBM34, RDH8, RELN, RHBDF2, RIN1, RNASEH2A, RPIA, RPL15,
RPL18, RPL21, RPRD2, RPS13, RPS3, RPS6KA4, RTCB, S100A13, SAMD4A, SBSPON, SCIN, SEC22A, SEMA4A, SENP5, SERINC3, SFMBT1, SFT2D2, SLC16A8, SLC25A13, SLC25A40, SLC35B1, SLC35F6, SLC44A1, SLC6A20, SLC6A6,
SLC7A6, SLIT3, SMG6, SMU1, SMURF1, SNCG, SNX19, SOCS3, SPAG9, SPMAP2, SSTR5, STK25, STMN4, STN1, STT3A, STX1A, STYXL1, SYBU, SYK, SYNJ2, TBC1D2, TCN2, TGM2, THOC1, THYN1,
TMEM160, TNR, TRAM2, TRANK1, TRAPPC4, TRDMT1, TRIP10, TRPC7, UBE3A, UBE3C, UBL4A, UGGT1, VAMP3, VAMP8, VAT1, VDR, VPS33B, VPS52, VPS53, VSX1, WAPL, WDR37, ZDHHC17, ZDHHC24, ZNF592
